Organism: Homo sapiens
Source: BioGRID ORCS
Library: Toronto Knockout version 3 (TKOv3) (CRISPRn, knockout, Cas9)
Format: Pool, negative selection
Genes scored: 18052
Analysis: BAGEL
Hit criterion: Score.1 (Bayes Factor) > 3.0
Study: MacLeod G (2019), PMID 30995489

Hits (2074):
POLR3H, RAN, CDK1, RPL12, POLR2L, RRM1, SMU1, VHL, RPL8, POLR1B, BUB3, WDR33, PPP1R12A, NAA10, FASN, RPP21, ATP6V0C, DNAJC9, RNGTT, POLR3A, WDR77, FBL, RPSA, HSPA5, CCT2,
MYC, PLK1, ATP2A2, ELP5, CENPN, TRAPPC1, RANGAP1, PCBP1, CENPM, NLE1, CIAO2B, RNMT, PES1, EIF4A3, THOC7, RPS11, PRPF38B, SF3A3, WDR74, JUN, POLR2F, ACTR3, GPN3, EIF3G, CDK6,
CIAO1, TRAPPC11, IMP3, MARS2, PDCD11, RPL14, DDX49, TICRR, SSU72, POLR2C, NOL9, CDIPT, SYS1, TUBB, EXOSC4, EIF3F, NOB1, TEFM, SAMM50, PSMB7, AARS1, NEDD1, ACTR2, TPT1, NAA25,
RPL11, CENPW, HSPA9, SNRPA1, FTSJ3, CDC45, TRAPPC3, PSMA4, SDE2, POLR1C, NOP56, PSMD3, CDT1, RABGGTB, SCAP, CSNK2B, RPF2, ILK, CCT7, THOC3, XPO1, CCT3, PRMT5, GRPEL1, RPS3,
IARS1, CDC73, EIF3A, LRR1, CCT6A, SAE1, EIF2S1, TMED2, POLR3C, CCNA2, ERCC2, RPS8, RPS5, KPNB1, CSTF1, CCND1, SAP18, NUP85, CCNH, NUF2, LTO1, SRSF1, ETF1, SARS1, GPN2,
NUP93, TXNL4A, PSMC5, CDK9, YARS1, HDAC3, RPLP0, SYMPK, SNRPD2, LUC7L3, SBDS, RRM2, KIN, WDR82, ATP5PO, RAD21, IPO11, NVL, SNU13, DBR1, PSMD2, SUPT16H, PCNA, WDR43, ERH,
DDX46, NOP58, WWTR1, PRPF8, SLC35B1, ATP5F1A, RCL1, NUTF2, POLR1E, CHAF1B, IMP4, POP5, CIAO3, INTS11, CHAF1A, MRPL15, SAP30BP, RFC5, NUDT21, NELFA, PTPMT1, PSMA7, NGDN, RBM17, NSMCE3,
RPL10A, ANAPC4, WAPL, EXOSC2, WDR1, NHP2, RACK1, RPL13, NDUFA11, PSMA6, LONP1, MCM5, GTF2A2, RTCB, EXOSC8, CDK7, DKC1, COPA, POLR2H, PRMT1, PSMA5, BUD31, ECD, ALDOA, RFC3,
PSMA3, ELOB, PDRG1, STRAP, USP10, MRPS24, GPN1, RMP24, TONSL, EEF2, CPSF4, ZNF407, UBA1, SACM1L, SART3, CFAP298, EXOSC7, ATP6V1B2, NDUFB10, MRPL53, CENPT, ATP5F1B, CDC123, ANAPC11, URB1,
SNAPC2, VMP1, DOLK, IPO13, MST1, PSMG3, GINS2, KIF23, FAM106A, NAA38, RRP12, AURKB, FEN1, CCT4, DYNC1I2, GTF3C5, ZNHIT2, COPE, CCT8, UQCRH, TRAIP, RPL3, COX5A, EXOSC3, CTDNEP1,
DUT, FBXW11, MED18, NRDE2, COX11, ATP6V1A, GEMIN7, RPP25L, TAF7, TRMT5, MCM4, RPL36, ELP6, WDR25, TAF1C, COA6, UTP4, PSMD11, RUVBL1, SPC25, MRPL13, DND1, ESPL1, FBXO5, ROMO1,
PMPCA, RPS14, ATP5F1D, QRSL1, NUP98, DPAGT1, UBL5, TIMELESS, NUS1, DMAP1, NUDC, ITGB1, TTC27, SNRNP200, RPL7, RARS2, TIMM50, DHX15, NUDCD3, AASDHPPT, PSMC1, RMP64, TMED10, SNUPN, ACTR10,
TSEN54, ZCCHC9, NSF, FOXM1, PHB2, ELAC2, DAD1, AURKA, VPS28, SS18L2, ALG2, TUT1, CDK11A, LSM7, POLD3, CPSF3, SMC3, C2orf81, NIP7, COX17, SEC63, GOSR2, ESPN, PRPF38A, DDX55,
CEBPZ, HINFP, PTK2, MBTPS1, CSE1L, PSMD12, DR1, EIF3E, MOCS3, THG1L, CYC1, NOL6, NOP16, ARPC4, TCP1, PSMD14, NARS1, MRPL34, SRP19, CHORDC1, NUP155, RPS9, GET3, SCD, PSMB1,
RIOK1, EIF3B, SMC1A, UTP15, RPS23, C9orf78, APOLD1, PSMD7, DHX9, RPP40, ACTB, TOMM70, UTP23, PREB, INTS8, CSNK1A1, SMC2, EEF1A1, DDX59, RPL27A, DNAJC17, ZNF207, DONSON, PI4KB, GLRX3,
SUPT6H, POLE2, SUGT1, OGT, MED11, UTP11, ARCN1, LSG1, NFS1, PPP1R2, PRPF3, MRPL4, CYFIP1, NAA20, ANKLE2, CHCHD4, ANAPC2, HNRNPK, PPIL4, MTPAP, GTF3C3, PRPF4, NOC4L, NOC2L, NDUFB4,
POP7, TRAPPC8, SRP14, MRPS23, RPL31, PGS1, GNB1L, COPB2, PLRG1, MCMBP, KTI12, SMC5, LSM5, TBCE, COX5B, EXOSC5, INTS9, HYPK, NCAPH, MAD2L1, WDR12, PELO, RPS2, YPEL5, EIF5B,
MRPL21, GEMIN8, MRPS26, UQCRC1, DHPS, COX15, GPKOW, DERL2, SUPV3L1, MRPL57, CDC20, NOPCHAP1, TRMT112, DRD5, PCID2, HAUS3, PSMA2, AATF, RIOK2, MIOS, TTK, SRSF3, RPL30, EIF3M, RBM22,
MED30, ALG1, CHMP6, SF3B3, YJU2, SNAPC3, CKAP5, CLNS1A, UTP3, RPS15A, TIMM13, DCTN5, GEMIN4, DNAJA3, POLR2D, POLR2I, DDX47, DHX37, PNN, MBTPS2, DDX51, POLA2, AUP1, NOLC1, OPA1,
POLD2, ELL, TSR1, GTF2B, DTL, METTL1, DBF4, ILF2, DDX24, ISG20L2, MRPS16, TARDBP, NELFB, RUVBL2, THOC2, HNRNPU, DDX54, ISCA2, COX7C, HSCB, IBA57, EFTUD2, HECTD1, WDR75, MPHOSPH10,
LAMTOR5, CTNNA1, RPS16, TIMM44, LARS1, MASTL, FARSB, PNPT1, UQCRFS1, PSMB2, PSMC6, CBFB, FDXR, AURKAIP1, RPL38, ARPC2, SNRNP27, SOCS3, TMEM258, TAF6, TEAD1, NELFCD, TIMM29, GLRX5, POLR3K,
RPS18, SLC45A1, FKBP6, EIF5, NDUFS1, ELP3, PET117, COX10, UBA2, GARS1, RABGGTA, FDX2, EIF4G1, LSM2, EAF1, METTL16, NOM1, NDUFB7, INCENP, POLR2B, CTNNBIP1, RBM19, KAT8, METTL3, NDUFA13,
TUBGCP4, PELP1, TM2D3, PSMD1, MOB4, NCAPG, DNAJC8, PDCD2, SQLE, POLR1A, WARS2, GUK1, VARS1, ZZZ3, PKN2, DOHH, NDUFAF3, XAB2, EIF4A1, RPP38, RRS1, PRELID3B, TM2D1, CDC16, DIS3,
HAUS8, CWC22, ANAPC5, WDHD1, ZNF236, GNL3, NRF1, DTYMK, NUBP1, UTP14A, PSMG1, BCCIP, SF3B4, RPL4, TANGO6, TAF5, RPAP1, RPS19, HES3, BYSL, CDC25A, CDC7, NDUFAF1, MED9, NDUFS5,
EIF2B5, HCFC1, ZSWIM8, SF3A2, SRPRB, THOC1, PPP1R15B, MRPL51, PSMC4, DHDDS, DDOST, ACLY, MTG2, DHX33, NUP214, SEC61A1, BMPR1A, CTCF, PSMB4, TOP2A, KRR1, ERAL1, VARS2, NDUFA2, CHEK1,
INTS4, AFG2A, UBR4, TBCB, MAK16, UTP20, ZPR1, POLR3B, CRCP, PGD, ARL2, SPOUT1, NAE1, RAD51, MRPS14, POLG2, EIF3D, MED20, RBX1, ELP4, ATP6V1F, ANLN, GTF2H3, LSM10, TP53TG5,
SF3B1, NUFIP1, SLC25A33, SMC4, GRB2, NUDT4, RPLP2, CENPH, CPOX, TAF8, XRCC3, RPL23, MED7, HSD17B12, CDC6, ZNF574, UROD, MRPS18B, KANSL1, MTRF1L, UTP6, MRPL33, FAU, PLA2G12A, CARS1,
FXN, PDAP1, MNAT1, MARS1, TIMM10, CUL1, LAGE3, LSM6, HUWE1, MTOR, VPS29, SLC39A13, MED21, FARS2, PDPK1, COA3, RPS13, MYO1H, GABPB1, B4GALT2, BCS1L, THOC5, COQ4, MFAP1, TUBGCP3,
TPX2, ERCC3, RAC1, DRAP1, RPL10, INO80, SLC4A7, CCT5, SLC7A6OS, INTS6, LSM3, PABPN1, NOP14, TOMM20, LTV1, PPP1CB, CRKL, MYL7, RPS25, POLR2G, PPWD1, TUBG1, AKIRIN2, SNRPB, NDE1,
PTCD3, RAD51D, NXF1, TM9SF2, PDSS1, CDC42, BAK1, MAP3K1, CDC37, ZBTB11, SPDL1, NDUFB11, CINP, INTS5, UBE2I, IGF2BP3, XRCC6, POLQ, LETM1, CDCA4, CNOT3, EIF2S2, DPM1, CENPK, SUPT4H1,
RAE1, PRPF19, WDR46, SRP9, AFG2B, MRPL45, DNAAF10, SEH1L, GET1, KIF18A, CHCHD1, HDLBP, CCDC33, API5, VPS35, SMNDC1, LSM12, BANP, RPA3, BZW1, MAP2K4, NDUFA1, NUP58, TMEM242, ISCU,
CDC23, EFL1, C19orf25, SSRP1, RPLP1, TADA2A, PPA1, TIMM22, MED14, BRD2, ECEL1, PSTK, PDGFA, TRMT61A, GTF2A1, DYNLRB1, PIGH, MRPL10, ALG13, GGPS1, DNA2, RNASEK, AK2, PPP1R11, MCM6,
PUM1, NDUFV2, WDR5, NDUFB6, HNRNPL, YY1, LIN54, CDCA8, FOSL1, HSPA8, FARSA, DIDO1, IGBP1, CUL2, ABCE1, TTI1, DDB1, RPL27, CCDC86, POLR3E, HYOU1, ALG11, SMARCA4, TEKT4, TRAPPC4,
TSLIG1, HMBS, MRPS11, RRN3, CENATAC, LAS1L, UTP25, CHMP2A, BRK1, DDX39B, TSPAN33, HEATR1, THAP12, COX14, C19orf53, DDX10, TM2D2, YTHDC1, BANF1, SIGLEC1, EXOSC6, UBA52, PXN, GBF1, VPS13D,
SLC22A31, REST, ATP5F1C, SMARCB1, HARS2, ATP6V1G1, C1QBP, MPRIP, GAPDH, TFAM, ACTL6A, PPIL2, MFAP2, CTDP1, SEM1, RRP15, TEDC1, HAUS6, SCO1, USP37, PIGM, TSR2, NHLRC2, LARS2, SHH,
NDUFS3, NUP205, SLC4A1AP, FCGR1A, KANSL2, MRPS34, GTF2E2, HPDL, ADO, FAM32A, UPF3A, SKP1, PWP2, SNRPD1, HARS1, MIS12, SPCS3, NSL1, NME6, PPP2R1A, DDX41, ZC3HAV1, HIP1R, PCF11, SCFD1,
MRPS28, UQCRC2, MMGT1, CPSF1, MRPS31, SRSF10, MRPS2, CHMP4B, PPP4C, NDC80, SRF, GLE1, WDR55, NCAPD2, LSS, PEBP1, KIF22, RPA1, EIF4E, RPP14, FAAP100, WBP11, PIGS, DCTN2, NEDD8,
XRCC5, CFAP410, DDX56, WEE1, PABPC1, OIP5, UBA3, GFER, CSTF3, RNPC3, RTEL1, ABT1, CTU1, VPS36, KARS1, CCDC59, TTI2, EIF4B, SNW1, SPTLC1, ANKS6, MED10, COX19, SERBP1, SLC2A5,
CTRL, GJB3, ARPC3, NDUFB8, SUDS3, EIF3J, POLE, COL9A3, TOP1, RFT1, ABCF1, MEMO1, POLR2E, POLR1H, RPUSD4, RACGAP1, DSN1, PSMB3, COPS5, KLF4, RPL35A, TBP, PIK3C3, GTF3C1, KDM2A,
ZNF830, NIFK, NDUFS2, TSFM, RNPS1, CDC40, EIF6, GTPBP8, GCN1, FAM107A, TACO1, LIAS, COPB1, TCOF1, DHX8, DCAF13, AFG3L2, NR2C2AP, C6orf136, MRPL11, TNPO1, FBXO31, TIMM23, DNLZ, PI4KA,
OXCT2, SNRPE, DEF8, DCTN6, BRF1, RPL34, BUB1B, CFAP97, UQCRB, TMEM11, WDR24, XPOT, NPL, DEPDC1, PDCL, THAP11, TEX10, MRPS7, ACAD9, DNM1L, STRADB, MCRS1, DYNLT2B, IL17D, MTREX,
PTDSS2, DOCK1, ZNHIT3, ELF2, TRIM50, TSLIG3A, VPS72, RPL19, ACTR6, NGRN, ATP6V1D, NSMCE1, ADRA1D, POC5, U2AF2, RPL35, DIABLO, RPL37A, SEC16A, SOX15, AIP, SEC61B, OSGEP, MRPL35, SETD2,
NDUFB9, NDOR1, SOX3, SEC13, HAUS5, MRPL38, TRIM37, MRPS22, YEATS4, ATL2, MRPL54, HOXA9, DPY30, PNO1, POLR1G, CCNB1, NT5DC2, BORA, COPS6, RPS3A, GEMIN5, GRWD1, RBM39, NOC3L, DHX58,
MTRFR, GINS1, NUP54, DDX27, MCOLN2, ZC3H7A, EBNA1BP2, PLB1, TWNK, RPL18, ZNF592, NCBP2, NCOA6, YARS2, VPS16, IPO7, RHOA, EIF2B2, UPF2, YBX1, TSEN34, NUP62, DDX52, SMARCD3, MMS19,
PSMD13, POLRMT, KIF11, MRPL55, TUBGCP5, LRPPRC, LYRM4, BUD23, TOMM40, CFDP1, ZNF467, FAM193A, POP1, TOPBP1, EIF2B3, GTF2H1, ORC3, USP39, SRFBP1, ZFAND6, NOL10, ACACA, WDR3, AFDN, MBTD1,
ELP1, RPP30, MRPL28, DNTTIP2, SEC62, EEF1G, QRICH1, ZW10, ATXN10, NUP88, THAP1, PSMD4, RRP7A, SPATA31J1, INTS2, CCDC144A, TRIT1, TXNRD1, ARHGEF17, HES6, COG1, SBNO1, ATP13A1, DAXX, TERF2,
NXPH4, CPA5, SND1, IQCF2, CASZ1, ADAP1, RAPSN, GPS1, TSEN2, ARTN, MSX2, DDRGK1, MARCHF6, ALG6, UNC50, ANAPC1, ANXA2, SDAD1, LIN7C, TARS1, CEP250, HOXA11, TBCC, YKT6, HAUS4,
LRIG1, ATP5ME, ZC3H8, CDV3, RPF1, RPL32, MMS22L, JMJD7, SLC25A43, MLF2, RPA2, PRELID1, H2AZ1, MRM2, TLN1, SF3B5, WIPI2, URM1, XRN2, ATPSCKMT, TRIM65, CLVS2, PITPNM2, VWA5B2, RNASEH2A,
POGLUT1, INHBC, SIAH1, COG8, HMGCS1, NSUN4, HEATR3, CFAP90, SRP54, HNRNPA3, ZZEF1, DARS2, VPS52, PAK2, ALYREF, SMARCC1, RTTN, SLBP, FAM220A, EXOSC10, EXOC2, PFKFB4, RARS1, MRPS9, FGFRL1,
SOX9, DCTN1, GATA2, FASTK, EML3, RPS19BP1, SLC2A7, TRRAP, EPHA2, MON1B, CALML6, MED6, FRMD3, GORASP2, SRRM1, NUMA1, MED26, CNBD1, NUP133, LIMS1, NRDC, BRF2, TPRA1, HNRNPH1, EIF3I,
NDUFB2, SMC6, DPH3, CMTR1, BOP1, QARS1, MPHOSPH8, D2HGDH, NKAP, DDX20, PET100, EXOC7, PRSS56, PDCD7, PPIL1, ISCA1, SFR1, SLC29A4, NUDT8, MSL3, ORAI2, P3H1, PNKP, TMEM41A, MRPL24,
URB2, SNAPC4, IRF2, EHMT2, MAD1L1, SOD1, BLTP2, TAF1A, ARHGAP20, NCF1, NDUFAF4, FAAP20, MRPL41, WDR4, TMEM132D, KCNH3, OXA1L, POLR1D, MEF2C, NUFIP2, ZMYND19, COMTD1, CCDC17, PRLH, PHGDH,
SNF8, FOXK1, MRPL44, SYPL2, ASF1A, TUB, FAM50A, VCP, AP1S3, TDG, RPS27A, THAP4, ZNHIT1, TPI1, DDX23, PHF5A, CDCA3, SYVN1, PRR30, BTAF1, MCM2, MEPCE, MCM3AP, P4HTM, RPN2,
CENPI, RBMX, SMARCA5, ARMC7, UNCX, ATP6V1E1, IGF2BP2, MZT1, STAG3, RBBP5, ICMT, GLIS2, OR1D2, COQ5, PSMA1, ZFP36L1, LSM11, PLK3, RBM25, FERMT3, MAT2A, MED31, TAF12, SECISBP2, ARHGEF12,
NAA15, RFC2, PAG1, NPTX2, POMC, SHOC2, ARMH3, NACA, ZBTB1, ACVR2B, MAPKAP1, SRSF6, NEO1, LINC02875, SHQ1, RABGAP1, NDUFS8, PPIB, OSBP, NACC1, PSMG4, SNRPF, SIDT2, UCK1, UBTF,
CCNC, GTF2I, POLG, CPSF2, ADPGK, PTP4A2, TTC1, GCSH, DMAC1, PDCL3, SLX4, CDC25B, HMGCR, ATP6V1C1, PARS2, USPL1, NCBP1, SCAF4, EXOC4, FURIN, ARF4, CATSPERZ, EIF2B4, ZBTB10, PWP1,
PYM1, RNASEH1, XRN1, INO80D, PLXNA2, FAM89B, BAZ1B, SRCAP, SNRNP48, DDI2, CLASRP, SRPRA, IL3, RTF2, DNAJC11, OTUB1, RANBP1, ISG20, BOLA3, TLK1, DNAJB11, SPCS2, PHLDA2, RBMX2, ZNF479,
NFYC, ATP5PB, MNS1, TACC3, VPS33A, NFATC4, DDX3X, NHSL3, POT1, SKA2, MRPS35, MECOM, SLU7, KNTC1, TRNAU1AP, NRBP1, MROH2A, NUP153, MRPS18C, SRBD1, BIRC5, POLR3F, CHTF8, CREB5, INTS1,
ARIH1, UNG, ARGFX, LIN52, SF1, CFL1, GNB1, XTBD1, KRI1, MON1A, E2F1, TCEA2, NDUFA6, CARS2, COX6B1, GMPPB, HIGD2A, NAA16, STAT2, TARS2, NOL11, MECR, CRPPA, NSMCE4A, EIF1,
CNOT9, MTHFD1, AAMP, WASL, MMP19, MRRF, RBBP4, FLVCR2, YJEFN3, OLA1, FBXW12, SREBF2, FAM185A, MLST8, HAGH, GNL2, TDP2, AGPAT4, PTPN11, NAA50, UFSP2, RCOR2, LMOD3, SRP68, TKT,
ID3, PEF1, SNIP1, ACTL10, SNX1, IMMT, WDR48, CHP1, C17orf75, ARHGDIA, FAM167B, RPL15, RHEB, AIRIM, DPM2, ATP5PD, CA5A, CTPS1, PLD1, ORC6, ACTR1A, USE1, ZNF217, HDGFL1, LTBP1,
NECTIN4, CENPA, NDUFAF5, ZBTB12, MRPS30, ELMOD2, EMC1, ATP6V1H, CYBA, SLC32A1, NARS2, NOTCH2, PRIM1, PRKRIP1, UPK3BL1, TINF2, COP1, PHETA2, TSC22D2, SNORC, TFB2M, NPAT, PRRC2B, NCSTN, COQ3,
TSPOAP1, PLAGL1, WDR6, ALG9, ABCC6, SNRNP40, SNRNP35, RNF223, ROM1, CASD1, TELO2, GATB, METAP1, XKR8, ZNF593, PMPCB, MAP2K2, UBC, LZIC, PRSS50, NDUFA9, OTOS, PMF1, SHLD2, ATF7,
USP42, MRPL48, DGKD, CARTPT, PRM2, ZC3H3, TSKU, CPSF6, RBM8A, PPCDC, MED27, WNK1, LCN1, NFYB, NAMPT, EFR3B, LRP5, CARNMT1, PTPRA, RAD17, SCAMP4, FER1L6, LRRN4, CHERP, SMG5,
USP5, TINAGL1, USP2, RPS27, TLK2, FDFT1, TMEM255B, RNF113A, MRPL47, COPS2, WNT4, MSL1, KIAA0232, MTARC1, PTGIS, ITGA7, EGFL8, PEX39, MED25, PSMB5, COX4I1, KIFC1, MIS18A, ARF5, TGFBR2,
RANBP3, FSTL4, LAMB4, DRC12, ADAT2, RPS21, UTP18, VENTX, GPR61, MRPL36, CEP57, NPM3, DDX53, TRMT6, FUT5, NIBAN3, HDAC5, CDC26, KLHDC3, CYP2W1, PITX1, MRPS18A, CDR2L, COQ2, UGCG,
GATAD1, MAPRE3, VBP1, MRPL46, RNFT1, GP1BA, HIRA, NOXRED1, MMP15, CYP27C1, GTF3C2, ATRIP, CACTIN, FBXO42, PTGES3L-AARSD1, CD4, PSMB6, MRPL27, ELF5, SLC27A4, WBP1, ZNF324, MAP4K5, TRAF3, MYCBP,
GTF2H5, BPIFB6, SUMO2, BPTF, IFNLR1, ZNF750, CIAPIN1, CRLS1, COL8A2, DNAJA4, ATP5PF, ARIH2OS, UTS2, DEXI, RBM14, P2RX2, SCOC, LCN6, KDM6B, TTPAL, NUP50, MRPL12, WDR38, CELSR3, OAS2,
SCO2, ARID4B, DDX21, DPY19L2, IFT122, RBPMS2, FAM149A, CTBP2, CCDC39, ZNF106, RAD51C, USP15, USF3, CCDC82, NDUFAF6, LEMD2, SPATA3, BIRC6, ABHD17A, DARS1, CAMSAP3, YIF1A, ARF3, ABCB7, ZMAT5,
INTS13, PRC1, MVK, TGS1, PRKD3, MAU2, NSDHL, EIF2A, SHLD1, ZNF197, PIMREG, RPUSD2, PAFAH1B1, WSB2, SAP130, CMTM6, H1-6, RERE, VMA21, SLC30A8, EEIG1, IRS1, ANKZF1, SYTL1, TBL3,
PDS5B, U2AF1, SCG2, PDIA3, CYTH1, USP33, COPG1, GSPT1, SHLD3, ZMPSTE24, ARFRP1, SNRNP70, CD151, AKIRIN1, FAM131A, BRD8, ZNF839, CTNS, BRIX1, ABCA4, MRPL42, COA7, ATP6V0A4, IDI1, CMTM1,
DHX35, IPO5, RPL13A, PCNX3, SOAT2, FRRS1L, DCAF15, ETV5, TOP3A, H1-2, TMEM234, VPS39, PDK2, DDX28, UBR5, MIIP, TBC1D12, PSMC3, MATN4, CUL3, RAB1B, MLXIPL, UPF1, RANBP2, SLC5A6,
RNASE3, LIMS2, KLK2, BCL2L11, RSBN1L, CENPL, ATP6AP2, FHIT, RIOK3, PIDD1, MED8, ASB6, ST3GAL2, PFN1, C12orf71, PPP1R8, LENG8, CTR9, PCOLCE, NDC1, ASB8, CENPO, RSAD1, RPAIN, ZC3H18,
NOL8, CISD1, TMEM158, KNL1, ACAD10, RNF145, NEUROD2, MMACHC, LAMTOR3, CNOT4, RPN1, SUPT5H, MXRA7, GTPBP4, COL4A4, RAI1, MAD2L1BP, ZCRB1, LHX5, PTGES2, MMP17, SPACDR, NCBP3, TMEM176B, ZC3H15,
SOCS7, RUNX2, PARP12, POMP, SEC61G, MOB3C, RHOT2, COLQ, FMC1-LUC7L2, ATP6V0D1, MTFMT, AVP, BCL10, SALL1, PRPF31, SOX18, LZTS3, MFN2, C1orf216, POMT1, BRD7, ERICH1, SLC35E2B, SLC61A1, H2BC11,
LHX3, ASPNAT, BCAP29, MN1, RPL5, TMEM256, DLEU7, C1QA, UQCC2, PARP11, G6PD, MTCH1, PFKM, TAF2, CCDC181, GALNT6, PIP4P2, BACC1, ERCC4, PODNL1, FRRS1, HJURP, CHRNE, AHCTF1, KATNB1,
CHSY3, HIGD2B, FASTKD4, PPTC7, H2BC6, NEK11, COA5, SMIM12, PAF1, KCNK16, WARS1, PRSS37, SMG1, NUP210, CHMP4A, TBC1D14, CCDC174, PTPRF, RTN3, MALL, WIPF2, RAET1L, TBCA, GPR149, HSPB7,
ZNF684, HSD17B10, TBX3, POU3F2, HACD2, CASQ2, MRGPRG, TTC39A, NSD2, UXT, UCHL5, SCYL1, PRKX, ANP32A, TMOD2, ERCC1, PRRT4, ELK1, GPR27, UBE2O, GDF5, NSD1, TNPO3, GINS3, UBE2W,
OTUD3, EXTL1, OTOP1, SMIM30, F2RL2, MRPL18, UBE2C, PRKRA, ERCC5, KAT5, RIMKLB, KANSL3, GP9, CISD3, PLXNB1, ZRSR2P1, LPAR5, UNC79, MARVELD1, ANKRD12, NUP43, UBE2H, MSTO1, HTATSF1, SUMO1,
TULP4, PIP5K1A, FBXO43, KLHL6, ATP5IF1, VDAC2, RPS29, HCAR1, TMEM167A, PABIR1, RPS6, RICTOR, SLC25A3, PDSS2, POLA1, REV3L, ACTRT3, IRF9, ACP5, CDH2, PNMT, UBE2M, CLIC5, CKAP2L, GHSR,
MRPL19, KBTBD2, RASSF2, NET1, ARFGAP3, ROPN1L, EGR1, ANKRD33, GABPA, COPS8, WDR70, GPRC5A, SMCR8, NICN1, RADX, PISD, PFDN1, ZNF678, C9orf43, ZXDA, EXOSC9, AREL1, TRIAP1, NKX6-2, STAB1,
SETMAR, PAQR6, HAUS2, ORC5, SLC16A5, ZNF777, TXNL4B, CYCS, PIP5K1C, ANKDD1B, CD300LG, SLC6A4, PPL, SNX17, PHPT1, SIVA1, FCN3, HTR6, PABPC4, PDS5A, SIX2, PSKH2, ABHD14B, SIN3A, MRPL2,
GLIS3, SNX8, STPG1, UPK3B, BRCC3, ZNF595, RRP1, BRPF3, LSM4, MCM3, ROPN1, TREX1, TMEM220, PRPF18, MTRNR2L6, TECR, RMND5A, TTLL10, DDX6, PLEKHH2, CCDC125, FBXO21, DLEC1, MYZAP

Screen: Cell-essential genes in G549NS-Cas9
Hit genes have a minimum BF of 3
Cells: G549NS-Cas9 (Glioblastoma Cell Line)
Setup: Timecourse, 14 Doublings
Phenotype: cell proliferation
